# pioglitazone-6898

Organism: Homo sapiens
Source: Harmonizome dataset CMAP Signatures of Differentially Expressed Genes for Small Molecules
Set type: small molecule perturbation
Association: gene-small molecule associations by differential expression of gene following small molecule perturbation
Measurement: gene expression by microarray

Increased expression (100):
- ALDH1B1 (aldehyde dehydrogenase 1 family member B1)
- ARHGEF26 (Rho guanine nucleotide exchange factor 26)
- ATM (ATM serine/threonine kinase)
- BAZ2A (bromodomain adjacent to zinc finger domain 2A)
- BCL2L11 (BCL2 like 11)
- BCL2L2 (BCL2 like 2)
- BTBD7 (BTB domain containing 7)
- CACNA1H (calcium voltage-gated channel subunit alpha1 H)
- CALCOCO1 (calcium binding and coiled-coil domain 1)
- CCDC85C (coiled-coil domain containing 85C)
- CCHCR1 (coiled-coil alpha-helical rod protein 1)
- CDH18 (cadherin 18)
- CENPF (centromere protein F)
- CES3 (carboxylesterase 3)
- CHMP1B (charged multivesicular body protein 1B)
- COPS2 (COP9 signalosome subunit 2)
- CREM (cAMP responsive element modulator)
- CWC25 (CWC25 spliceosome associated protein)
- DGCR11 (DiGeorge syndrome critical region gene 11)
- DNAJC6 (DnaJ heat shock protein family (Hsp40) member C6)
- E2F4 (E2F transcription factor 4)
- EML1 (EMAP like 1)
- ERMAP (erythroblast membrane associated protein (Scianna blood group))
- FBXO11 (F-box protein 11)
- FOXRED2 (FAD dependent oxidoreductase domain containing 2)
- FXR2 (FMR1 autosomal homolog 2)
- HEATR3 (HEAT repeat containing 3)
- HFE (homeostatic iron regulator)
- HSD17B6 (hydroxysteroid 17-beta dehydrogenase 6)
- IFNAR2 (interferon alpha and beta receptor subunit 2)
- ING1 (inhibitor of growth family member 1)
- INPP4A (inositol polyphosphate-4-phosphatase type I A)
- IRF2 (interferon regulatory factor 2)
- KHK (ketohexokinase)
- KPNA6 (karyopherin subunit alpha 6)
- KRT86 (keratin 86)
- LAMP1 (lysosome associated membrane protein 1)
- LHPP (phospholysine phosphohistidine inorganic pyrophosphate phosphatase)
- LRRC14 (leucine rich repeat containing 14)
- LRRC23 (leucine rich repeat containing 23)
- LRRC41 (leucine rich repeat containing 41)
- LSM4 (LSM4 homolog, U6 small nuclear RNA and mRNA degradation associated)
- LYPD1 (LY6/PLAUR domain containing 1)
- MAN1C1 (mannosidase alpha class 1C member 1)
- MAP2K3 (mitogen-activated protein kinase kinase 3)
- MATCAP2 (microtubule associated tyrosine carboxypeptidase 2)
- MIIP (migration and invasion inhibitory protein)
- MLLT10 (MLLT10 histone lysine methyltransferase DOT1L cofactor)
- MTF2 (metal response element binding transcription factor 2)
- NEDD9 (neural precursor cell expressed, developmentally down-regulated 9)
- NFX1 (nuclear transcription factor, X-box binding 1)
- NFYA (nuclear transcription factor Y subunit alpha)
- NUMA1 (nuclear mitotic apparatus protein 1)
- PAFAH2 (platelet activating factor acetylhydrolase 2)
- PGK1 (phosphoglycerate kinase 1)
- PLEKHM1 (pleckstrin homology and RUN domain containing M1)
- PPP1R7 (protein phosphatase 1 regulatory subunit 7)
- PPP2R3B (protein phosphatase 2 regulatory subunit B''beta)
- PVR (PVR cell adhesion molecule)
- RABEP1 (rabaptin, RAB GTPase binding effector protein 1)
- RAD51B (RAD51 paralog B)
- RALGPS2 (Ral GEF with PH domain and SH3 binding motif 2)
- RAPGEFL1 (Rap guanine nucleotide exchange factor like 1)
- REPS1 (RALBP1 associated Eps domain containing 1)
- RHBDD3 (rhomboid domain containing 3)
- RPAP1 (RNA polymerase II associated protein 1)
- RPRM (reprimo, TP53 dependent G2 arrest mediator homolog)
- SH2B1 (SH2B adaptor protein 1)
- SIK3 (SIK family kinase 3)
- SKIC8 (SKI8 subunit of superkiller complex)
- SLC25A16 (solute carrier family 25 member 16)
- SLC25A21 (solute carrier family 25 member 21)
- SLC7A8 (solute carrier family 7 member 8)
- SMPD2 (sphingomyelin phosphodiesterase 2)
- SOCS2 (suppressor of cytokine signaling 2)
- SOCS5 (suppressor of cytokine signaling 5)
- SPART (spartin)
- SPRY2 (sprouty RTK signaling antagonist 2)
- ST3GAL4 (ST3 beta-galactoside alpha-2,3-sialyltransferase 4)
- STAG3L4 (STAG3 cohesin complex component like 4 (pseudogene))
- STX16 (syntaxin 16)
- SYNRG (synergin gamma)
- TBC1D4 (TBC1 domain family member 4)
- TERF1 (telomeric repeat binding factor 1)
- TFDP2 (transcription factor Dp-2)
- THNSL1 (threonine synthase like 1)
- TRIM14 (tripartite motif containing 14)
- TRMT13 (tRNA methyltransferase 13)
- TTC38 (tetratricopeptide repeat domain 38)
- UBXN6 (UBX domain protein 6)
- VAX2 (ventral anterior homeobox 2)
- VDR (vitamin D receptor)
- VGF (VGF nerve growth factor inducible)
- VPS13D (vacuolar protein sorting 13 homolog D)
- WNK1 (WNK lysine deficient protein kinase 1)
- WWOX (WW domain containing oxidoreductase)
- XRCC4 (X-ray repair cross complementing 4)
- ZBTB7A (zinc finger and BTB domain containing 7A)
- ZNF365 (zinc finger protein 365)
- ZNF710 (zinc finger protein 710)

Decreased expression (96):
ADGRG2, AGPAT3, ALKBH1, AP4M1, APH1A, ATP8B2, B4GALNT1, BAP1, BATF, BAX, BCL11B, BCL9, C10orf88, CDK3, CENPO, CFAP44, CHAC1, CNNM1, DEAF1, DGAT1, DHRS11, DUSP2, EPHB6, ERN2, ETV6,
FGL1, FRMPD1, FRS2, GDAP1, GPR19, GPR68, GRM4, H4C4, HERC3, HIRA, HMOX1, HOXB2, HYAL1, IL4R, INE1, IQSEC2, IRF6, ITGA3, KLHL25, KLHL28, KMT5A, LHX1, LILRA6, MCOLN1, MCOLN3,
MED9, MGC12488, MICAL1, MTA2, MTCL1, MUL1, MVP, NFKBIL1, NOCT, NRTN, NUDT18, P3H1, PADI1, PCDHGB5, PEX26, PGP, PLCD1, POTEKP, PPT2, PREX2, PTPRM, RAB11FIP5, RAB35, RIN2, RNF121,
RNF39, SCNN1B, SERPINA5, SLC34A2, SND1-IT1, SPON2, SRD5A3, STARD5, TGFB3, TIGD6, TRIM25, TRPM8, TUBB1, TUT1, UBTD1, VIM, WDCP, WDR25, XYLT1, ZDHHC14, ZNF205
